Gene set: CPC017 HEPG2 6H-sb 222200-10.0
Species: Homo sapiens
Database: Enrichr library LINCS L1000 Chem Pert
Set type: genes differentially expressed after treatment with a drug or compound
Resource: https://clue.io/

Up-regulated or higher (24):
- BNIP3L (BCL2 interacting protein 3 like)
- TMT1A (thiol methyltransferase 1A)
- GLRX (glutaredoxin)
- TM4SF1 (transmembrane 4 L six family member 1)
- KIF5B (kinesin family member 5B)
- LAMB4 (laminin subunit beta 4)
- ASRGL1 (asparaginase and isoaspartyl peptidase 1)
- CCHCR1 (coiled-coil alpha-helical rod protein 1)
- NPHP4 (nephrocystin 4)
- EIF4E2 (eukaryotic translation initiation factor 4E family member 2)
- DSG2 (desmoglein 2)
- DUSP7 (dual specificity phosphatase 7)
- SQOR (sulfide quinone oxidoreductase)
- DOCK9 (dedicator of cytokinesis 9)
- NUDT7 (nudix hydrolase 7)
- APOC4 (apolipoprotein C4)
- JPT2 (Jupiter microtubule associated homolog 2)
- TCTN3 (tectonic family member 3)
- PIK3R3 (phosphoinositide-3-kinase regulatory subunit 3)
- CCT8L2 (chaperonin containing TCP1 subunit 8 like 2)
- FZD2 (frizzled class receptor 2)
- EEF1D (eukaryotic translation elongation factor 1 delta)
- BRCA2 (BRCA2 DNA repair associated)
- BCL6 (BCL6 transcription repressor)

Down-regulated or lower (47):
AAK1 ABCC6 ABCC8 ACO2 ADSL AGL ALMS1 APEH ARHGAP33 ATF5 ATG3 ATP5PO BAHCC1 BCL7A CALHM2 CD7 CDC14B CDK17 CENPS CEP290 CLEC7A CLIP1 DLG3 DNTTIP2 EIF4B
EIF5A ELSPBP1 ENPP1 EPB41L1 EPHA3 HBB HEY1 ITGA8 ITGB2 LDLRAP1 LDOC1 MAP1LC3B MTCL1 NPRL3 PSMB1 SOS2 STX1A TBC1D1 UBE3C WASHC3 YWHAE ZNF443
